HIP1R
Homo sapiens, Harmonizome dataset LINCS L1000 CMAP CRISPR Knockout Consensus Signatures

huntingtin interacting protein 1 related.  (NCBI Entrez Gene Database, 9026)

Link: https://ncbi.nlm.nih.gov/gene/9026
Set type: gene perturbation
Association: gene-gene associations by differential expression of gene A following perturbation of gene B
Measurement: gene expression by L1000 assay

Increased expression (250):
IFI27, BPHL, CXCL14, PCK1, DACH1, BMP4, ACKR3, IKZF1, IFI44L, FABP1, IFIT1, SELENOP, F2R, AGTR1, C1QTNF3, MECOM, ADH1B, TUBB2A, ECI2, FKBP11, NVL, F2RL1, CD320, PLA2G2A, BST2,
ISG15, COL4A5, RPS6KA5, ABCA8, SORBS1, LPAR1, CLU, ADH5, CHN2, REG3A, CPS1, CLIC5, TCIM, TSPAN8, TGFBR3, PLSCR4, QKI, SYBU, HERC5, THBS1, FBN1, MAP7, SLC4A4, OAS3, ARHGAP29,
MAF, FUT8, ENPP4, ITPRID2, FOXF1, ELL2, SERPINB6, OAS1, PPP3CA, ZDHHC6, DMAC2L, STOM, GUCY1A1, HSD17B8, AMACR, PON2, CHCHD7, LUC7L3, ANOS1, CST3, PBLD, PER3, LOX, TNFSF10, IDE,
GCH1, SP110, GCK, SLC26A2, MNAT1, ACP6, IQGAP2, XAF1, CHRDL1, CELF2, QDPR, BAG2, NAT1, SPON1, ENPP2, PLP1, CYFIP2, IFI6, MTARC1, SSBP2, ZEB1, REG1A, RCAN2, MFAP2, CXCL10,
ERG, RPP38, PRDX2, SHTN1, SRSF1, RPS4Y1, CILP, DCK, GALNT6, GRK5, ALDH6A1, CPA3, RGS5, LANCL1, COLEC12, ETS2, MPDZ, CD69, THBD, CTSC, ASPN, PRKACB, PIK3C2B, CLGN, PLTP,
MX1, PTPRD, NR3C1, TBX3, CARMIL1, DEGS1, DST, JADE2, MX2, EEF1E1, ANKS1A, CCL19, CCNE2, CASP7, PDE3B, ECM2, ACSL5, RGL1, ASPA, SCAND1, EPHB2, AHNAK2, TIMP3, ZBTB20, SLC39A8,
BMI1, ALDH1A3, GLCE, LOXL1, IGF1, SNRPG, CNNM3, CHKB, PIN1, TAF1D, FRZB, PLN, CRYL1, ZBTB38, ARHGAP15, ITPR3, SPOCK1, PIP4K2A, SLC12A2, BLTP1, SLIT2, P2RY14, PNN, LRIG1, FIS1,
CLEC3B, HAL, ASF1A, DNAJC12, DAPK1, RHOB, ADGRF5, CDK5R1, HERC6, GMDS, ARHGEF12, CDH17, GZMA, PIEZO2, RNF43, MPHOSPH8, NHS, ABCA1, RLIG1, CXCL9, B3GNT1, RNF167, IL33, ACAT1, SLC16A1,
SPARC, LACTB2, MCAM, PDZD2, PMS1, TGFBR2, RSAD2, ATP8A1, SLC75A1, AKR7A3, UGT2B17, PTCH1, GRB7, MTHFD1, CEP350, MFAP4, CCP110, PTGIS, DDX60, ACOX2, CXCL11, MEIS1, MTARC2, ABCC4, C7,
TNFSF4, RIGI, OASL, MN1, GBP1, DYNLL1, OAS2, TIMM17B, MFNG, ALDOB, ADIRF, BDH2, EDRF1, DEK, IFIH1, HOXB2, RAPGEF5, SRPK1, CDCA4, CD99, CAVIN2, WWTR1, DSC1, HMGN5, TUBB2B

Decreased expression (248):
S100A8, GABRP, KRT14, KRT15, S100A9, MMP7, KRT19, SLPI, KRT5, KRT17, LCN2, CSTA, KRT23, KRT7, CHI3L1, MAGEA3, KRT13, FABP7, LTF, TRIM29, CD9, TACSTD2, IGFBP4, VTCN1, CX3CL1,
PROM1, NPTX2, SPRR3, CTSZ, PSCA, MUC5B, FXYD5, CHI3L2, CRYBG1, PPP1R3C, SORBS2, COPS7A, NUPR1, CRYAB, FGG, NMU, S100A7, PTN, PRAME, SRD5A1, DHRS2, PERP, COL6A3, MYBPC1, FOXG1,
SCGB2A1, RAB11FIP1, TMEM158, PDZK1IP1, CAPG, KYNU, CRISP3, KLK10, QPCT, NT5E, CXCL5, KRT6A, P3H2, LPAR6, SCPEP1, DLK1, IKBKE, CYP1B1, FTH1, PI3, G6PD, WNT5A, TRIM16, SIRPA, PLXNB2,
WASF1, ACP5, COL1A2, KCNJ16, S100A2, LGALS3, CLEC10A, TSPO, OPN3, TFAP2C, WWC1, AKR1B10, LY96, RHCG, XYLT1, IL1RN, EMP1, KRT16, CXCL8, INHBB, ANXA1, RAP2B, TM4SF1, KLK11, ELF3,
TAX1BP3, MSMB, CD200, NRXN2, SLC47A1, E2F2, ATP6V1D, CHAC1, ENG, PELI1, SCNN1A, EYA2, CSTB, MUC16, TNNT1, STEAP3, KRT6B, DCSTAMP, CTSB, PPL, SNAP25, TALDO1, ACTA1, CAPN1, EHHADH,
SCGB2A2, IGLL1, PIP, MET, HS2ST1, ANXA4, SEPTIN9, ADAT1, YWHAZ, SOX9, CCDC88A, GATAD2A, RND3, TFRC, TCN1, SERPINB5, SPRR1B, CRABP2, SLC6A14, EN1, COG7, TSPAN4, SPINT1, RGCC, HTRA1,
LY6D, ACSL1, MYH2, MYL2, CHIT1, KMO, TPM4, SOX10, PLAUR, ZNF185, IGFBP5, ANXA2P2, MYL1, SLC2A3, ENAH, NLRP2, ANXA6, MBOAT2, NDRG2, DSG3, GLUL, CD59, S100A10, TRIB2, IL1R2,
NUSAP1, LSP1, TNNI2, KCNG1, CLDN8, SERPINB2, MARCKSL1, SLC4A1, HMOX1, CLDN10, DDIT4, TTN, STK24, SLC7A11, WDTC1, AHSP, CEBPB, ADCY2, AZGP1, CNN1, FBXO11, SPINT2, APOD, PRDX1, MAP1LC3B,
KCNMB1, PHLDA1, HNRNPA0, ZYX, TP63, IL27RA, ALAS2, PTPRE, CLCA4, CYB5R1, GPR17, TGFA, ASNS, RPL39L, GLA, EMC3, CSRP3, MAGEA12, KLF10, IGSF3, TBC1D1, POLR2I, LMNB1, BLVRB, SLC27A6,
VGLL1, SGK1, CAPNS1, GPI, HSPB1, NAMPT, CLIC3, MUC5AC, PXDN, DIPK1A, S100A12, PFN2, MIA, F3, TCIRG1, TNFAIP2, MYBPC2, PLAAT1, DEPTOR, GYPC, HSPB3, ANXA11, BID
